Organism: Mus musculus (genes given as human orthologs)
Source: ChEA3 benchmark signatures
Content: genes that go down after a single transcription factor is knocked out, knocked down or overexpressed (GEO study)

Genes (230):
ACBD4, ACTN4, ACTR10, ADAMDEC1, ADGRA2, ANAPC5, ANPEP, APCDD1, AQP1, ARHGAP35, ARHGEF25, ATF5, ATP5MC3, ATP5MK, ATP5PO, BOLA1, BRD2, C12orf57, CALB1, CALM3, CBX7, CC2D1B, CD34, CD81, CD9,
CDK2AP2, CDK9, CDKN1C, CFD, CHCHD10, CIRBP, CLASRP, CLDN10, CLIC1, COX14, COX17, COX6C, COX7A2, COX7A2L, COXFA4, CRIP2, CRYBG3, CTSL, CXCL14, CYB5B, DCN, DCTN3, DCTN6, DDR1, DIO2,
DNAL4, DPF1, ECHDC2, EEF1A1, ERH, ESR1, EWSR1, F3, FABP4, FAM111A, FAM168B, FAM193B, FASN, FAU, FBLN1, FBRSL1, FBXO32, FHL1, FRYL, FXYD4, FZD1, GAS5, GDPD3, GMPR, GOLGA4,
GPC1, GPC3, GRN, GSN, GSTM2, GSTP1, H1-10, H1-2, H3-3B, HAUS4, HDAC5, HDDC2, HINT1, HMGB1, HOXA10, HOXA11, ID1, ID2, IGF2R, IGFBP7, IRF2BP2, ITGB5, JCHAIN, KLF2, KLHL26,
KRTAP4-6, LDHB, LRIG3, LRRC17, LRRC58, LYPLA2, MAF, MAGED1, MATN2, MBTPS1, MEIS2, MGRN1, MIDN, MIIP, MITF, MMP11, MORF4L2, MPZL1, MRPL55, MT-CO2, MT-ND4L, MT2A, MYH9, MYL12B, NDST1,
NDUFA7, NDUFA8, NDUFB11, NDUFB3, NEAT1, NUMA1, PABPC1, PACSIN3, PAMR1, PCBP1, PDGFRA, PDGFRB, PDIA3, PHETA1, PI4K2A, PINK1, PLEKHO1, PLEKHS1, PLPP3, PNPLA2, POLR3GL, PPIC, PPP1CB, PPP3CA, PREB,
PSMD3, PTMA, PTMS, PTP4A2, PTPRA, PTPRF, PTTG1, RAB6B, RACK1, RAMP2, RGMA, RHOC, RIN2, RNF7, ROMO1, RPL11, RPL12, RPL23, RPL23A, RPL27, RPL3, RPL30, RPL35A, RPL37A, RPL38,
RPL39, RPL9, RPLP1, RPLP2, RPS11, RPS12, RPS16, RPS20, RPS21, RPS24, RPS27, RPS27A, RPS4X, RPS7, RUSC1, SEC61A1, SELENBP1, SELENOP, SERPINH1, SFRP2, SHARPIN, SIVA1, SLC25A11, SLC2A1, SLC4A7,
SLC6A6, SLC7A8, SNRPF, SRRM2, SRSF5, STK25, STRN3, SYN1, TAOK1, TBX3, TFAP2E, TGFBI, TGIF2, THY1, TIMM44, TOMM7, TPT1, TSPAN31, TUT1, TXNDC17, UBA52, UBALD2, UQCC3, UTP11, WFDC2,
WT1, ZBTB20, ZBTB4, ZCCHC7, ZFP36L1

Experiment: ESR1 KO MOUSE GSE53812 CREEDSID GENE 2898 DOWN
